CFAP20
Homo sapiens, Harmonizome dataset CM4AI KOLF21J CRISPRi Gene Perturbation Atlas

cilia and flagella associated protein 20 (NCBI Entrez Gene Database, 29105)

Set type: gene perturbation
Association: gene-gene perturbation associations by differential expression of gene A following perturbation of gene B
Measurement: gene expression by RNA-seq

Increased expression (299):
NPIPB15, SULT2A1, ANKRD7, IL2RB, CALCA, SPINK14, SHE, PLN, ACTL8, CBFA2T3, HAS1, GABRB2, ALAS2, SLC9C2, EDAR, HHEX, LEP, UPK3B, NLRP1, C20orf204, GJA4, BTG4, FBP2, RELN, EMCN,
AKR1B15, RBPJL, DCAF4L1, AZGP1, DPEP2, RASSF10, RASL10A, DEGS2, FGF9, VTN, SCGB3A1, SERPINA12, CELF6, DMBX1, GPR52, PTX3, SLC26A7, CTRL, SLC25A41, CCDC62, SLC1A7, CYP26A1, MPO, CHD5, NMUR1,
IL18R1, CYP4A22, EPHB3, NPR3, RBP4, WFDC13, TMEM52B, TMEM217, FSCN2, NME5, AADACL3, FAM90A1, FNDC7, OPRL1, SHCBP1L, KCNRG, HCRTR2, SPRR1B, POSTN, TRPV5, RPL3L, OR6B3, KRABD1, CCDC9B, STING1,
OPRM1, ADGRG3, BNC1, ACER1, HTRA3, SPRR2E, FMO2, SLC2A5, TMPRSS5, KLB, PLAAT4, CABCOCO1, THSD8, LINC02268, PPIAP39, ZNF593OS, POU2AF2, PEAK3, MAJIN, GSTT4, CHCT1, DYNLT4, RNF227, CPLANE2, TRIM31,
NBPF14, PROZ, TUBA3D, PTPRH, LYRM9, ISM2, PVRIG, FAM3D, HBA2, TAS2R5, WEE2, GJA5, XPNPEP2, ZACN, IRF4, GZMM, TTR, FAM228A, TRPA1, LGSN, WNT9B, GPR85, ALG10B, CNTFR, CACNG2,
GJD2, C6orf118, MIP, LILRA4, DUSP26, CPA2, MAB21L1, IRGM, SNX31, CAGE1, HCK, LRRN3, ALOXE3, CCL19, VWA7, IL1A, CHI3L2, SPINK9, C11orf16, NACA2, LRRC43, KCNK3, TSNAXIP1, GAGE10, RFX4,
C18orf63, CEBPE, CXCR2, QNG1, SLC32A1, GOLGA6B, SSC5D, CYP26B1, LRRC26, LRRC25, ORM2, SLC25A31, SLN, IL27, OTP, CASQ2, ARHGAP40, HPGDS, MEPE, C22orf31, MYH7B, IDI2, TIPE2, CNTD1, SST,
PHOX2A, CFAP47, SPEF2, CFAP61, AMH, CTSS, F13B, IBSP, NOBOX, CCDC170, MBOAT4, DCST2, MMP21, MAPK8IP2, PRAP1, ITPKA, CHRM1, GALNT15, GH1, PSORS1C1, NUTM2F, SLC28A1, PTPN7, GPNMB, ICAM4,
C5orf46, ASCL5, FOXB2, PLA2G1B, IL37, PADI6, TTC34, EIF3CL, ZMYND10, CPZ, ZMYND12, TSPAN32, SERPIND1, DES, TBPL2, SMYD1, VAMP1, AZIN2, MT1G, SLC5A2, CD200R1, BARX1, SETD9, YY2, TMEM130,
ZBTB7C, HAPSTR1, SF1, WFDC10B, MTOR, MAPK8IP3, ABCA2, MYL5, EPHA2, NARF, RFC1, DOCK3, NOMO3, N4BP3, SPACDR, HMGCLL1, ARLN, P2RX7, GRTP1, CREG1, PANK2, MUC19, CNR1, C1orf116, EPHA3,
SEMA3B, FAM86B1, PIWIL4, ARSA, HSH2D, TENT5C, RPAIN, ORC2, LRRFIP2, FMR1, TNNI1, CLDN14, ZNF253, SEPTIN9, INSIG2, PLEKHA5, P2RY1, CACNA1B, H2AC14, PEX5L, NFXL1, NEK1, CARD8, PDE5A, PUM2,
KRTDAP, GINS4, PER2, KDM3B, CEP68, POLR2A, RSRP1, HSPA2, ZNF266, LAPTM4A, IRAK1BP1, ZNF506, HOGA1, PTGES, MT1E, ATAD2B, CYB5R3, KCMF1, DYNC1LI2, MZT1, OGDHL, PRPSAP2, FANCC, RALGDS

Decreased expression (146):
EMILIN3, CRLF2, CFAP418, CORIN, SERF1A, GRID1, CLCN2, TEKT3, SEC14L6, HNRNPA1L2, LIME1, NLRC3, FOXJ1, NPB, PRAM1, FZD9, ZNF829, DNAJB7, SNAI2, IL23A, GSTT2B, RTBDN, AOC3, PDZRN4, GGACT,
CLUL1, TLR7, C1QL3, PCSK4, CCDC78, RGS22, CCDC175, C9orf43, MINAR1, TRHR, AGT, NOXO1, FGF23, ZNF284, TAPBPL, ZNF750, SNX21, CCDC22, SMARCC2, KLRD1, PRKAB1, PFKL, TMEM74, DVL1, MTERF4,
TRIM38, CRLF3, EPHX3, PRR11, MORN3, CAMK2N2, STXBP5, IQGAP2, NDUFV1, CFAP20, FMO3, ABTB2, STRADA, ZIC5, ESRRG, CACNA1H, RNLS, LHFPL2, SMOC2, METTL1, FGD3, CDC42EP1, CAV2, SLC12A5, CFAP46,
SHISAL1, RBM34, APOBEC2, NANOGP8, MXRA8, WDR91, H1-5, CAMKK1, RHOU, HADHA, PRKCA, ZNF768, SAAL1, TMEM69, TGOLN2, LZTS1, UBE2R2, EPM2AIP1, BRD9, BBS12, SAPCD1, NYAP1, USP18, RUMY1, MMP26,
LGALS9, ZXDC, SPECC1L, ECSIT, SRM, FDX1, IRGQ, TRMT61A, ZNF175, MTSS2, SMUG1, MACROD2, SLC17A9, PLXND1, PHTF2, EFCAB14, HSBP1, EXD3, UBE2H, BOD1L1, PAN2, RAB23, MTDH, SLC15A2, PSMD7,
MAPRE3, ZER1, XG, MXD3, CD82, HTRA2, DNAJB2, PDAP1, VWA5A, SLC38A1, ACSM6, PCDH11X, ZNF619, DRAM2, BUB1, KCNJ3, TSACC, MAOB, HIVEP2, MYDGF, RNF150
